DDR1-IN-1
Homo sapiens, Harmonizome dataset LINCS L1000 CMAP Chemical Perturbation Consensus Signatures

Set type: small molecule perturbation
Association: gene-small molecule associations by differential expression of gene following small molecule perturbation
Measurement: gene expression by L1000 assay

Increased expression (18):
- MAMLD1 (mastermind like domain containing 1)
- INSIG1 (insulin induced gene 1)
- ALDOC (aldolase, fructose-bisphosphate C)
- HMGCS1 (3-hydroxy-3-methylglutaryl-CoA synthase 1)
- HSD17B7 (hydroxysteroid 17-beta dehydrogenase 7)
- FDFT1 (farnesyl-diphosphate farnesyltransferase 1)
- CYP51A1 (cytochrome P450 family 51 subfamily A member 1)
- FDPS (farnesyl diphosphate synthase)
- NSDHL (NAD(P) dependent 3-beta-hydroxysteroid dehydrogenase NSDHL)
- FADS1 (fatty acid desaturase 1)
- LSS (lanosterol synthase)
- MSMO1 (methylsterol monooxygenase 1)
- SQSTM1 (sequestosome 1)
- PNPLA3 (patatin like domain 3, 1-acylglycerol-3-phosphate O-acyltransferase)
- ACAT2 (acetyl-CoA acetyltransferase 2)
- SCD (stearoyl-CoA desaturase)
- MVD (mevalonate diphosphate decarboxylase)
- PHLDA2 (pleckstrin homology like domain family A member 2)

Decreased expression (1):
- CLCA4 (chloride channel accessory 4)
